# Ouabain (Octahydrate)_COLO 205

Organism: Homo sapiens
Source: Harmonizome dataset Tahoe Therapeutics Tahoe 100M Perturbation Atlas
Set type: drug perturbation
Association: gene-drug perturbation associations by differential expression of gene following drug perturbation
Measurement: gene expression by RNA-seq

Ouabain (Octahydrate) perturbation in COLO 205 cell line (Tahoe Therapeutics)

Increased expression (100):
TPT1, B2M, SQSTM1, FTL, PTMA, RAB7A, GULP1, FNIP1, ASH1L, AREG, EIF1, INTS6, GCLC, HSP90AA1, FTH1, RPL35A, NFAT5, PLSCR2, SLC38A2, PABPC1, HSPH1, NDRG1, AKR1C2, LYZ, FAF1,
RPS6, SLC20A1, MCTP1, NUFIP2, EGR1, LCN2, SPAG9, TM4SF19, ACTG1, ZNF292, TFRC, HLA-B, S100A6, ATP1B3, MED13, LUC7L3, MT2A, RPL34, MCL1, TM4SF1, RPL31, IGFBP3, RPL9, LOC102724023, DNAJA1,
USP34, ZSWIM6, TRPM7, SIK3, SMAD3, PRRC2C, SLC5A3, RPL37A, INSIG1, TMSB10, MUC20, GAPDH, HMGCS1, DSCAM, OSBPL8, PKM, KPNB1, HNRNPU, RPS16, HCN1, SON, ANXA2, RPLP1, PLA2G2A, PPP6R3,
PERP, RPS12, RPLP2, PUM2, AHI1, RPS29, RLF, RPS24, NUP58, NIPBL, POLR2A, HLA-A, GMDS, RPS19, RPL7A, AGPAT5, TOP1, ATP1B1, POMP, SDC4, SPINK1, FDPS, NPM1, ADM, RPL23

Decreased expression (100):
- BTBD9 (BTB domain containing 9)
- SNTB1 (syntrophin beta 1)
- ZMYND8 (zinc finger MYND-type containing 8)
- MBNL2 (muscleblind like splicing regulator 2)
- SPTBN1 (spectrin beta, non-erythrocytic 1)
- NCKAP5 (NCK associated protein 5)
- UBC (ubiquitin C)
- HSP90B1 (heat shock protein 90 beta family member 1)
- ZBTB20 (zinc finger and BTB domain containing 20)
- RUNX1 (RUNX family transcription factor 1)
- RNF43 (ring finger protein 43)
- PHF3 (PHD finger protein 3)
- PTBP3 (polypyrimidine tract binding protein 3)
- GFPT1 (glutamine--fructose-6-phosphate transaminase 1)
- EPSTI1 (epithelial stromal interaction 1)
- UBR2 (ubiquitin protein ligase E3 component n-recognin 2)
- DNAJC15 (DnaJ heat shock protein family (Hsp40) member C15)
- MACC1 (MET transcriptional regulator MACC1)
- FNDC3A (fibronectin type III domain containing 3A)
- SLC12A2 (solute carrier family 12 member 2)
- TRIM2 (tripartite motif containing 2)
- PLSCR1 (phospholipid scramblase 1)
- LRCH1 (leucine rich repeats and calponin homology domain containing 1)
- AHNAK (AHNAK nucleoprotein)
- TMEM62 (transmembrane protein 62)
- PRELID2 (PRELI domain containing 2)
- STK24 (serine/threonine kinase 24)
- PARP4 (poly(ADP-ribose) polymerase family member 4)
- SPATA13 (spermatogenesis associated 13)
- NAALADL2 (N-acetylated alpha-linked acidic dipeptidase like 2)
- NKD1 (NKD inhibitor of Wnt signaling pathway 1)
- RAD51B (RAD51 paralog B)
- MGAT5 (alpha-1,6-mannosylglycoprotein 6-beta-N-acetylglucosaminyltransferase)
- B4GALT5 (beta-1,4-galactosyltransferase 5)
- EPHB2 (EPH receptor B2)
- MEIS2 (Meis homeobox 2)
- LRBA (LPS responsive beige-like anchor protein)
- PLCB1 (phospholipase C beta 1)
- ELF3 (E74 like ETS transcription factor 3)
- EHF (ETS homologous factor)
- EPS8 (EGFR pathway substrate 8, signaling adaptor)
- MYO1E (myosin IE)
- RRBP1 (ribosome binding protein 1)
- ETV6 (ETS variant transcription factor 6)
- ATP11A (ATPase phospholipid transporting 11A)
- OARD1 (O-acyl-ADP-ribose deacylase 1)
- STAT1 (signal transducer and activator of transcription 1)
- ATP2C2 (ATPase secretory pathway Ca2+ transporting 2)
- MSI2 (musashi RNA binding protein 2)
- MAN1A1 (mannosidase alpha class 1A member 1)
- CTNND1 (catenin delta 1)
- RHOBTB3 (Rho related BTB domain containing 3)
- TBL1XR1 (TBL1X/Y related 1)
- CHST11 (carbohydrate sulfotransferase 11)
- PTEN (phosphatase and tensin homolog)
- FOXP1 (forkhead box P1)
- PDIA3 (protein disulfide isomerase family A member 3)
- MECOM (MDS1 and EVI1 complex locus)
- FMN1 (formin 1)
- COG6 (component of oligomeric golgi complex 6)
- PAN3 (poly(A) specific ribonuclease subunit PAN3)
- LMO7 (LIM domain 7)
- ATP10B (ATPase phospholipid transporting 10B (putative))
- SEC24D (SEC24 homolog D, COPII component)
- ABHD2 (abhydrolase domain containing 2, acylglycerol lipase)
- HDAC4 (histone deacetylase 4)
- ESRP1 (epithelial splicing regulatory protein 1)
- KIAA1217 (KIAA1217)
- SORBS1 (sorbin and SH3 domain containing 1)
- PARP14 (poly(ADP-ribose) polymerase family member 14)
- CPEB4 (cytoplasmic polyadenylation element binding protein 4)
- IGF1R (insulin like growth factor 1 receptor)
- TTC3 (tetratricopeptide repeat domain 3)
- MX1 (MX dynamin like GTPase 1)
- NRIP1 (nuclear receptor interacting protein 1)
- ELOF1 (elongation factor 1)
- RABGAP1L (RAB GTPase activating protein 1 like)
- RALGAPA2 (Ral GTPase activating protein catalytic subunit alpha 2)
- CREB3L2 (cAMP responsive element binding protein 3 like 2)
- AP3B1 (adaptor related protein complex 3 subunit beta 1)
- IL20RA (interleukin 20 receptor subunit alpha)
- TOP2A (DNA topoisomerase II alpha)
- SPATS2L (spermatogenesis associated serine rich 2 like)
- VPS13B (vacuolar protein sorting 13 homolog B)
- ENOX1 (ecto-NOX disulfide-thiol exchanger 1)
- MCTP2 (multiple C2 and transmembrane domain containing 2)
- ACTN4 (actinin alpha 4)
- AKAP9 (A-kinase anchoring protein 9)
- PDIA4 (protein disulfide isomerase family A member 4)
- EGLN3 (egl-9 family hypoxia inducible factor 3)
- SPRED2 (sprouty related EVH1 domain containing 2)
- RERE (arginine-glutamic acid dipeptide repeats)
- ALPK1 (alpha kinase 1)
- ERBB3 (erb-b2 receptor tyrosine kinase 3)
- MYH9 (myosin heavy chain 9)
- ST14 (ST14 transmembrane serine protease matriptase)
- PRKCA (protein kinase C alpha)
- MON2 (MON2 regulator of endosome-to-Golgi trafficking)
- GOLGB1 (golgin B1)
- ARB2A (ARB2 cotranscriptional regulator A)
